Organism: Homo sapiens
Source: Harmonizome dataset Tahoe Therapeutics Tahoe 100M Perturbation Atlas
Set type: drug perturbation
Association: gene-drug perturbation associations by differential expression of gene following drug perturbation
Measurement: gene expression by RNA-seq

Increased expression (100):
- MYH9 (myosin heavy chain 9)
- TOP2A (DNA topoisomerase II alpha)
- CENPF (centromere protein F)
- HNRNPU (heterogeneous nuclear ribonucleoprotein U)
- TPX2 (TPX2 microtubule nucleation factor)
- CEP250 (centrosomal protein 250)
- DIAPH3 (diaphanous related formin 3)
- ZNF292 (zinc finger protein 292)
- HNRNPA2B1 (heterogeneous nuclear ribonucleoprotein A2/B1)
- MKI67 (marker of proliferation Ki-67)
- TBC1D5 (TBC1 domain family member 5)
- NUP58 (nucleoporin 58)
- CKAP5 (cytoskeleton associated protein 5)
- NCAPD2 (non-SMC condensin I complex subunit D2)
- HMMR (hyaluronan mediated motility receptor)
- NUMA1 (nuclear mitotic apparatus protein 1)
- FXR1 (FMR1 autosomal homolog 1)
- CPNE1 (copine 1)
- DNER (delta/notch like EGF repeat containing)
- ANKRD28 (ankyrin repeat domain 28)
- HNRNPA1 (heterogeneous nuclear ribonucleoprotein A1)
- ABL1 (ABL proto-oncogene 1, non-receptor tyrosine kinase)
- ECT2 (epithelial cell transforming 2)
- SMC4 (structural maintenance of chromosomes 4)
- YAP1 (Yes1 associated transcriptional regulator)
- HILPDA (hypoxia inducible lipid droplet associated)
- FANCI (FA complementation group I)
- HSP90AB1 (heat shock protein 90 alpha family class B member 1)
- XPO1 (exportin 1)
- KIAA1328 (KIAA1328)
- NAP1L1 (nucleosome assembly protein 1 like 1)
- KIF4A (kinesin family member 4A)
- DYNC2H1 (dynein cytoplasmic 2 heavy chain 1)
- TXNRD1 (thioredoxin reductase 1)
- SGO2 (shugoshin 2)
- PRC1 (protein regulator of cytokinesis 1)
- SET (SET nuclear proto-oncogene)
- RNMT (RNA guanine-7 methyltransferase)
- CEP70 (centrosomal protein 70)
- NBAS (NBAS subunit of NRZ tethering complex)
- RSRC2 (arginine and serine rich coiled-coil 2)
- NCKAP1 (NCK associated protein 1)
- SPTBN1 (spectrin beta, non-erythrocytic 1)
- ZBTB10 (zinc finger and BTB domain containing 10)
- KIAA1958 (KIAA1958)
- AHCTF1 (AT-hook containing transcription factor 1)
- BABAM2 (BRISC and BRCA1 A complex member 2)
- RFC3 (replication factor C subunit 3)
- MBNL2 (muscleblind like splicing regulator 2)
- GOLGA4 (golgin A4)
- ANLN (anillin, actin binding protein)
- ARL6IP1 (ARL6 interacting reticulophagy regulator 1)
- TOP2B (DNA topoisomerase II beta)
- CLTC (clathrin heavy chain)
- CKAP2 (cytoskeleton associated protein 2)
- ANKRD36C (ankyrin repeat domain 36C)
- AURKA (aurora kinase A)
- HP1BP3 (heterochromatin protein 1 binding protein 3)
- SREK1 (splicing regulatory glutamic acid and lysine rich protein 1)
- NAV2 (neuron navigator 2)
- TTK (TTK protein kinase)
- PRELID2 (PRELI domain containing 2)
- ZNF670 (zinc finger protein 670)
- NONO (non-POU domain containing octamer binding)
- BIRC3 (baculoviral IAP repeat containing 3)
- PPP1R15A (protein phosphatase 1 regulatory subunit 15A)
- COG5 (component of oligomeric golgi complex 5)
- RBM26 (RNA binding motif protein 26)
- PDE4D (phosphodiesterase 4D)
- ZFC3H1 (zinc finger C3H1-type containing)
- HJURP (Holliday junction recognition protein)
- EEF2 (eukaryotic translation elongation factor 2)
- STAM2 (signal transducing adaptor molecule 2)
- DHDDS (dehydrodolichyl diphosphate synthase subunit)
- TMPO (thymopoietin)
- ASPM (assembly factor for spindle microtubules)
- RARS1 (arginyl-tRNA synthetase 1)
- APOLD1 (apolipoprotein L domain containing 1)
- UBR5 (ubiquitin protein ligase E3 component n-recognin 5)
- ARIH1 (ariadne RBR E3 ubiquitin protein ligase 1)
- HMGB2 (high mobility group box 2)
- HELZ (helicase with zinc finger)
- MMAB (metabolism of cobalamin associated B)
- PHC3 (polyhomeotic homolog 3)
- MSN (moesin)
- ANKRD36 (ankyrin repeat domain 36)
- CUL4B (cullin 4B)
- PJA2 (praja ring finger ubiquitin ligase 2)
- SND1 (staphylococcal nuclease and tudor domain containing 1)
- PDS5B (PDS5 cohesin associated factor B)
- STAT1 (signal transducer and activator of transcription 1)
- DEK (DEK proto-oncogene)
- RPL3 (ribosomal protein L3)
- KIF18B (kinesin family member 18B)
- PRPF8 (pre-mRNA processing factor 8)
- UBE2O (ubiquitin conjugating enzyme E2 O)
- HSPD1 (heat shock protein family D (Hsp60) member 1)
- RAD23B (RAD23 nucleotide excision repair protein B)
- H1-4 (H1.4 linker histone, cluster member)
- PRP4K (pre-mRNA processing factor kinase PRP4K)

Decreased expression (100):
- GAPDH (glyceraldehyde-3-phosphate dehydrogenase)
- TPT1 (tumor protein, translationally-controlled 1)
- VIM (vimentin)
- FNDC3B (fibronectin type III domain containing 3B)
- TMSB10 (thymosin beta 10)
- LDHA (lactate dehydrogenase A)
- SERPINE2 (serpin family E member 2)
- ZC3HAV1 (zinc finger CCCH-type containing, antiviral 1)
- HMGA2 (high mobility group AT-hook 2)
- PLOD2 (procollagen-lysine,2-oxoglutarate 5-dioxygenase 2)
- ANXA2 (annexin A2)
- ZBTB20 (zinc finger and BTB domain containing 20)
- MACF1 (microtubule actin crosslinking factor 1)
- SLC25A37 (solute carrier family 25 member 37)
- TM4SF1 (transmembrane 4 L six family member 1)
- DST (dystonin)
- RPL35A (ribosomal protein L35a)
- SH3KBP1 (SH3 domain containing kinase binding protein 1)
- ERC2 (ELKS/RAB6-interacting/CAST family member 2)
- ITGA2 (integrin subunit alpha 2)
- SVIL (supervillin)
- CD44 (CD44 molecule (IN blood group))
- ANGPTL4 (angiopoietin like 4)
- CALM1 (calmodulin 1)
- KCNMA1 (potassium calcium-activated channel subfamily M alpha 1)
- PNRC1 (proline rich nuclear receptor coactivator 1)
- RPLP1 (ribosomal protein lateral stalk subunit P1)
- PALM2AKAP2 (PALM2 and AKAP2 fusion)
- ZSWIM6 (zinc finger SWIM-type containing 6)
- PHLDB2 (pleckstrin homology like domain family B member 2)
- MT2A (metallothionein 2A)
- NALCN (sodium leak channel, non-selective)
- MTHFD1L (methylenetetrahydrofolate dehydrogenase (NADP+ dependent) 1 like)
- SLC38A2 (solute carrier family 38 member 2)
- HLA-C (major histocompatibility complex, class I, C)
- TIMP1 (TIMP metallopeptidase inhibitor 1)
- RAI14 (retinoic acid induced 14)
- CD55 (CD55 molecule (Cromer blood group))
- FTH1 (ferritin heavy chain 1)
- PCED1B (PC-esterase domain containing 1B)
- PRSS23 (serine protease 23)
- NPAS2 (neuronal PAS domain protein 2)
- HLA-B (major histocompatibility complex, class I, B)
- POTEF (POTE ankyrin domain family member F)
- BTG1 (BTG anti-proliferation factor 1)
- ABL2 (ABL proto-oncogene 2, non-receptor tyrosine kinase)
- TANC2 (tetratricopeptide repeat, ankyrin repeat and coiled-coil containing 2)
- RIGI (RNA sensor RIG-I)
- BMPR2 (bone morphogenetic protein receptor type 2)
- CAPRIN2 (caprin family member 2)
- SMURF2 (SMAD specific E3 ubiquitin protein ligase 2)
- CAVIN1 (caveolae associated protein 1)
- NT5E (5'-nucleotidase ecto)
- DOCK4 (dedicator of cytokinesis 4)
- PRR16 (proline rich 16)
- PMEPA1 (prostate transmembrane protein, androgen induced 1)
- OSMR (oncostatin M receptor)
- RIN2 (Ras and Rab interactor 2)
- N4BP2L2 (NEDD4 binding protein 2 like 2)
- EGR1 (early growth response 1)
- IMMP2L (inner mitochondrial membrane peptidase subunit 2)
- PODXL (podocalyxin like)
- ARHGEF28 (Rho guanine nucleotide exchange factor 28)
- FTL (ferritin light chain)
- DDX5 (DEAD-box helicase 5)
- ITGA3 (integrin subunit alpha 3)
- SDC4 (syndecan 4)
- SIPA1L3 (signal induced proliferation associated 1 like 3)
- ENO2 (enolase 2)
- LRRFIP1 (LRR binding FLII interacting protein 1)
- UBB (ubiquitin B)
- MICAL2 (microtubule associated monooxygenase, calponin and LIM domain containing 2)
- YWHAB (tyrosine 3-monooxygenase/tryptophan 5-monooxygenase activation protein beta)
- DDX17 (DEAD-box helicase 17)
- DPYD (dihydropyrimidine dehydrogenase)
- NDRG1 (N-myc downstream regulated 1)
- SRGAP1 (SLIT-ROBO Rho GTPase activating protein 1)
- FLNB (filamin B)
- AHNAK (AHNAK nucleoprotein)
- DLGAP4 (DLG associated protein 4)
- DCBLD2 (discoidin, CUB and LCCL domain containing 2)
- SAMD4A (sterile alpha motif domain containing 4A)
- ATG7 (autophagy related 7)
- RAB7A (RAB7A, member RAS oncogene family)
- IGFBP3 (insulin like growth factor binding protein 3)
- IER3 (immediate early response 3)
- CEMIP2 (cell migration inducing hyaluronidase 2)
- ARPC2 (actin related protein 2/3 complex subunit 2)
- PAG1 (phosphoprotein membrane anchor with glycosphingolipid microdomains 1)
- LOC112694756 (uncharaterized LOC112694756)
- RABGEF1 (RAB guanine nucleotide exchange factor 1)
- GPC5 (glypican 5)
- ANKRD11 (ankyrin repeat domain 11)
- SCD (stearoyl-CoA desaturase)
- GPC6 (glypican 6)
- COL5A1 (collagen type V alpha 1 chain)
- IGF2BP2 (insulin like growth factor 2 mRNA binding protein 2)
- IL1RAP (interleukin 1 receptor accessory protein)
- SPOCK1 (SPARC (osteonectin), cwcv and kazal like domains proteoglycan 1)
- SEMA3A (semaphorin 3A)

Set: Edoxaban (tosylate monohydrate)_SW 1271
Edoxaban (tosylate monohydrate) perturbation in SW 1271 cell line (Tahoe Therapeutics)
